Organism: Mus musculus
Source: Enrichr library RNAseq Automatic GEO Signatures Mouse
Set type: genes differentially expressed between conditions of a GEO RNA-seq study

Up-regulated or higher (250):
1700088E04Rik, 1700113H08Rik, 1810010H24Rik, 2610524H06Rik, 6430571L13Rik, 9330151L19Rik, A630095N17Rik, A930003A15Rik, Abcb1a, Abcb4, Acad10, Acot1, Acot2, Adamts14, Adcy9, Adgrd1, Adgrl4, Aldh1b1, Ank, Aoc1, Apcdd1, Arhgap18, Arhgap6, Arhgef17, Arhgef5,
Atl1, Azin2, B4gat1, B9d1, BC026585, BC049352, Bex6, Bicd1, Bphl, Brd10, Brdt, Brme1, Btla, Btnl1, Calcrl, Capn13, Catsperd, Ccdc157, Ccdc163, Cd1d1, Cd69, Ceacam-ps1, Cfap54, Cggbp1, Chd3,
Chl1, Chrnb1, Cldnd1, Cnbd2, Col4a2, Col4a5, Col4a6, Col5a2, Colq, Coq8a, Cpm, Cpxm1, Csgalnact1, Cstpp1, Cyp2d22, Depp1, Dlg2, Dmtn, Dnajb4, Dnal1, Dstyk, Dtx4, Dync2li1, Dyrk4, Ect2l,
Enpp6, Hlf, Epha4, Ephx4, Eps8l2, Erln, Fbp1, Fbxo44, Flt3, Frs3, Fut2b, Fut7, Fzd5, Galnt14, Gask1a, Gfra1, Gimap6, Gimap7, Gimap8, Glb1, Glt8d2, Gm5111, Gm5864, Gm8891, Gm8924,
Gpr12, Gpr171, Gpsm1, Gstm7, H2-Ob, Hbb-bs, Hbb-bt, Hes2, Hs3st6, Hyi, Icos, Ift122, Ighv1-23, Ighv6-3, Igkv12-89, Igkv4-90, Iglon5, Ikbip, Il3ra, Inhbb, Inpp5e, Invs, Itk, Itsn1, Kansl1l,
Kcnh2, Kcnip3, Kif17, Klra1, Klra7, Kpna7, Lpar1, Lratd2, Ltbp3, Me3, Meiob, Meis1, Mok, Morc1, Mr1, Mrgpra9, Mug2, Mycn, Myo16, Neurod4, Nicn1, Nipsnap3a, Nsun7, Ocstamp, Or6d15,
P2rx3, Pacsin1, Pafah2, Paqr5, Parvb, Patj, Pcyt1b, Pde1c, Pdgfrb, Pex6, Phf13, Pigp, Pik3ip1, Pkib, Plcl1, Pld5, Plscr4, Pnma8c, Pou1f1, Pou6f1, Prune2, Psd3, Tns1, Rab17, Rab6b,
Rag1, Rag2, Rfx8, Rnase11, Rnf157, Rnf227, Rnft2, RP23-328F3.4, Rsph9, Samsn1, Sdc1, Serinc3, Serpini1, Setd4, Sh3d19, Sh3gl1, Shb, She, Shisa2, Sirt4, Slc18a1, Slc25a27, Slc35d3, Slc4a5, Slc9a9,
Smad1, Snap47, Snx31, Socs5, Sorcs2, Sord, Sox15, Sox5, Spef2, Spin1, Spta1, Srgap1, Srgap3, Sspo, St3gal6, Stab2, Stam, Star, Stard6, Steap2, Stk36, Stxbp4, Syn3, Syngap1, Tff1,
Tgfbr3, Tifab, Tle6, Tmem175, Tmem25, Tmprss3, Trib2, Trim69, Tsc22d1, Tspyl3, Ttc12, Ttll1, Uhrf2, Ulk4, Vit, Zan, Zdhhc1, Zdhhc8, Zfp579, Zfp607b, Zfp608, Zfp654, Zfp703, Zfp945, Zscan2

Down-regulated or lower (249):
Snx11, Lypla1, Gm4866, Pak2, BC023829, Psmd2, Fer, Acad8, Dhx38, Lclat1, Pgap2, Ap4e1, Zfp871, Rplp0-ps1, TCTE3, Tmem167, Ppp2r1a, Ptbp3, Snf8, Zfp111, Bud31, Amotl1, Slc26a2, Dpp9, Azin1,
Sdf2l1, Nt5dc1, Zbtb37, Mcmbp, Mdk, Usp7, Tpp2, Zfp97, Cdr2, Copb2, Pggt1b, Aprt, Srpk3, Adam1a, Rbfa, Emc2, Kctd10, Rnpep, H4c8, Ldah, Fmr1, Gm15429, Baz1a, Fryl, Nmt1,
Twf1, GM29106, Camk4, Usp15, Dolpp1, Gm10705, Ibtk, Smg8, Ebp, Nsmce2, Gm37988, Eif4ebp2, Med10, Pfn1, Gm12565, Tkt, Ggct, Cacna1f, Ammecr1, Yod1, Gpd2, Tpm3-rs7, Med8, Sec24c, Zfp971,
Chml, Otulin, Rsl1, Ankrd52, Sfxn2, Mindy3, Xpnpep1, Gfus, Copz1, Commd10, Rbks, Mfn2, Trdmt1, Crnkl1, Virma, Elovl1, Gabrb1, Get3, Eif4a-ps4, Ezr, Supt6, Naa16, Vps53, Nsun3, Clasp1,
Gm7611, Entpd7, Gm14326, Traf3, Zfp595, Dhx16, Id1, Gm2026, Txn1, Mapkapk3, B4galnt2, Slc26a9, Gpkow, Fam162a, Stx17, Nagpa, Gm6206, Armh3, Il20rb, Stam2, Aggf1, Ptdss1, Adat2, Nhlrc2, Ppp1ccb,
H1f4, Nt5c2, Trappc11, Trpm7, Dna2, Klhdc4, Utp3, Edf1, Pwp1, Atp13a3, Abcb7, Hprt1, Mettl25, AF529169, Pkm, Sec23ip, Atf1, Slc25a12, Atpsckmt, Dync2h1, Herc2, Ap3m1, Cul4b, Pcid2, Gm12261,
Def6, Pfkl, Stag1, Crcp, Ntan1, Slx9, Zdhhc3, Hk2, Med17, Dnajc30, Dnajc3, St3gal4, Ei24, Igf1r, Kif5b, Cfl1, Tex261, Zfp277, Gm4787, Dhx29, Lnpk, Chid1, Psmd4, Ykt6, AC139131.1,
Tmbim6, Taf7, Shld2, Dnajc13, Nln, Nrdc, Slc16a3, Ccdc124, Cep164, Cers5, Pcbp1, Pik3c3, Polg, Lcor, Zbed6, Lcat, D8Ertd738e, Arb2a, Tpm3, Nfkbib, Gm42573, Cul3, 3110053B16Rik, Ppp1ca, Brwd3,
Plag1, Tmem234, Pmm2, Pla2g4c, Aph1a, Mbnl3, Chd7, Armc8, Aldoa, Cdc40, Gmppb, Gm14387, Fanca, Pigl, Lmbrd2, Taf10, Ccng1, Scarb1, Eif2ak1, Ppp4c, Cstf2t, Nfyc, Tbcb, Adam22, Slc30a6,
Prdx6, Ccnc, Styx, Fbxo33, Dnajb11, Copa, 2310009B15Rik, Yy2, Prelid1, Csnk2b, Txndc17, Eed, Hnrnpul1, Actn4, RP24-77E13.4, Ints3, Tmem19, Ndufaf7, Fbxo36, Arf1, Pex11a, Tuba1c, Ttpal, Dusp11

Gene list: Lysozyme-Gfp Er-Hoxa9 Estradiol Withdrawal GSE84874 1
Study: GSE84874
